Set: ACSL6
Species: Homo sapiens
Database: Harmonizome dataset LINCS L1000 CMAP CRISPR Knockout Consensus Signatures
Description: acyl-CoA synthetase long-chain family member 6. The protein encoded by this gene catalyzes the formation of acyl-CoA from fatty acids, ATP, and CoA, using magnesium as a cofactor. The encoded protein plays a major role in fatty acid metabolism in the brain. Translocations with the ETV6 gene are causes of myelodysplastic syndrome with basophilia, acute myelogenous leukemia with eosinophilia, and acute eosinophilic leukemia. Several transcript variants encoding different isoforms have been found for this gene.[provided by RefSeq, Apr 2011] (NCBI Entrez Gene Database, 23305)
Link: https://ncbi.nlm.nih.gov/gene/23305
Set type: gene perturbation
Association: gene-gene associations by differential expression of gene A following perturbation of gene B
Measurement: gene expression by L1000 assay

Increased expression (249):
OLFM4, MMP12, RARRES1, SFRP1, ALDH1A1, HOXC6, CSGALNACT1, IGFBP5, CSTA, NTS, SYT1, TMT1A, RAD23B, IGFBP2, PRKACB, MT1X, PCP4, PRKCA, SLC4A1, LEF1, SERPINB9, ITK, IDH2, KLRB1, PRAME,
TGM2, AKAP7, DEFA5, REG3A, TXNIP, ARHGAP6, IKZF1, ERAP2, CSRP3, SPOCK1, PRKCB, NCAM1, NUDT11, TMEM106B, PCCA, MARCHF8, ALDH9A1, XYLT1, STEAP1, FAXDC2, AKT3, CXCL5, DEFA6, DCXR, CD27,
DDR2, NIPSNAP2, GPD1L, CYFIP2, LEFTY1, SORL1, SPARC, TXNL4B, NME4, MAGEA3, CEACAM5, SELL, CD38, ALDH1A2, SLC6A8, CRYBG1, FCN1, PCDH9, PITPNC1, PLN, R3HDM2, C1orf115, SRGN, MUC4, ALDH3A1,
REG1A, ROBO1, CCDC47, GYPC, LMNB1, CXCL12, HEPH, SMC1A, PIR, SORD, TRIB2, MYT1L, CPQ, KCNJ16, H2AC25, CDH2, CCL5, PPP3CA, RPS26, ST6GAL1, DDHD2, SNCA, FYB1, TFF1, WWOX,
FADS1, VCAN, EIF5A, LRP4, NR2F2, RBM3, DLST, FECH, DPEP1, HIRA, PCYOX1L, SERINC5, ALAS2, IL7R, MT1G, ITGB3, GALNT12, CD3E, CPOX, NUCKS1, CARMIL1, FABP6, ABHD10, ZFP36L2, NRN1,
CBX7, ATP5MC2, MAL, CIAO3, NEK2, SLC3A1, FKBP11, ALAD, PI3, SRC, PAN2, MRTFB, DHTKD1, B3GNT1, NETO2, TSPAN7, NUDT4, PF4, LPGAT1, RDH11, RCAN1, PCCB, MS4A1, F12, TSPYL1,
IL2RG, BCR, DIRAS3, CLCA1, NAP1L3, PRF1, DPYD, CHSY1, AMFR, CCR2, XPO7, REG1B, SUCLG2, UCHL1, TST, POU2AF1, FUCA1, DMTN, TAF15, MAFB, PIK3IP1, DGKA, CLEC11A, GNPTAB, NFIB,
TLE4, TAL1, DET1, PARM1, CLMN, CMPK1, GPX2, IRF4, CLDN8, CADPS2, PLCL2, ZBTB18, MFHAS1, ACP3, FIS1, CTSB, RPL36AL, RGS10, DUT, AHSP, GOLGA8A, ITGAE, MT1H, EIF4B, LCK,
CYP1B1, PITPNA, BCL11A, CYP4F3, SYNE2, MAN1C1, TMEM255A, PNMA8A, GM2A, PIP5K1B, GSTP1, TADA2A, XK, TCF7, SNAP25, TMX4, KRT13, PTCH1, PEX11A, MSMB, CDC20, TRIM2, EPHB2, SEC61G, LSM7,
SLC44A4, NRGN, TMEM158, ZNF226, CD200, HCK, ZNF652, AQP9, DCUN1D1, ELOVL6, FKBP1B, MDFIC, BACH2, MYO5C, ZBTB16, ADD3, NR3C2, ASRGL1, SPINK4, TOP2B, PTPN4, KLHL3, GZMK, CRAT

Decreased expression (249):
MAP7, SCGB2A1, CNPY3, ATF3, DYNLL1, DNAJA3, HSPB8, RTN2, HSPA1A, OLFML2A, TM4SF1, KLK5, NVL, KRT23, PLK2, POSTN, IFI27, SCGB1D2, CHAC1, TIMP3, CRYAB, CALML5, MFAP2, SKIC2, ECM1,
CXCL14, AMOTL2, ISG15, IFIT1, AZGP1, PIEZO2, FN1, OBSL1, FOLR1, ELN, CGA, BCAT2, KLF6, BMP2, RND3, TNNC1, SLPI, PERP, STC2, CHI3L1, PEG10, ENPP1, RFTN1, IFI44L, MX1,
FRS2, CX3CR1, FST, HSD17B2, TTN, MLPH, PLPP2, PXDN, CRABP2, CCN2, MBL2, LIMCH1, CLEC2B, PLAAT3, SOWAHC, SERPINB2, SMYD3, LAPTM4B, CKM, CCNA2, PODXL, HOMER2, TAGLN, CYB5R2, FABP4,
LGALS3BP, AHR, ADGRF5, KRT14, HOMER3, AURKB, TPM4, CDH11, FGFR1, FTH1, AGAP1, CD55, MYO1B, MTRR, ANOS1, ASNS, SUPV3L1, SOX9, ITPRID2, RET, LUM, NXN, EGR1, COL3A1, WASHC5,
CADM1, SPRY4, GTPBP2, DSP, CCT5, CLIC5, RGCC, IFI44, ARHGAP29, CST6, RGS16, PPP1R15A, HBEGF, SLCO4A1, GPX3, EGR2, AGT, SNX7, KRT16, CTSV, MAN2A1, ERBB3, VPS72, SCGB2A2, PLEKHM1,
AUTS2, PKP2, PAX6, SLIT2, EPHA2, BST2, MYOF, RHOBTB3, PTP4A3, THBS2, LY6E, RCAN2, MMP2, BEX4, LCP1, ARID4A, CXCL10, TMPRSS4, REEP1, TENT4A, DDX21, MGLL, SIK1, KRT7, MB,
TSPAN3, CALR, YBX3, PTTG1IP, LRRC15, FOSL1, CUL4A, TMEM45A, EPS8L2, PTN, TENT5A, MYL11, NIBAN1, SLC75A1, STK26, DUSP11, FRZB, DOCK9, PTPRC, FUT1, COMP, LMNA, MYBPC2, LAMB3, SLC34A2,
TUFT1, CD36, TNNI1, C4BPB, POLR2D, IRS1, AK1, MYO6, SDC4, LIF, PRSS8, DNAJB2, ASS1, DUSP10, NECTIN2, IFI6, PPL, BYSL, COL9A2, DDAH1, FOXF2, SEMA3B, GBP1, KLK7, TIPARP,
NR4A2, SST, PON3, ACTA1, CRCT1, HSPA6, RASGRP3, DDIT3, IFRD1, MEST, CDA, OXTR, PLCXD1, NFATC3, TRIO, CPE, LRRC1, FBXO2, TFF2, MIR22HG, KLHL41, DSG1, GAB2, CYB5R1, MYC,
RHOD, IFIT3, DUSP5, CTSD, CYB5A, DOK5, UBR4, CCDC68, CPB1, MCM2, TNIP2, SPATS2L, INHBB, PLXND1, SNAI2, BHLHE41, NPC1, TNNI2, KCNS3, MEIS1, LAPTM4A, AQP3, SERPINB8, TNNC2
